Organism: Homo sapiens
Source: Harmonizome dataset Tahoe Therapeutics Tahoe 100M Perturbation Atlas
Set type: drug perturbation
Association: gene-drug perturbation associations by differential expression of gene following drug perturbation
Measurement: gene expression by RNA-seq

Increased expression (100):
ITGA2, MAP4K4, LAMB3, MMP1, ZSWIM6, ABTB3, HSPA8, EFNA5, TXNRD1, DSPP, FMNL2, DHRS9, BMP6, GULP1, LAMC2, ATP2B4, PPARD, SGMS2, THSD4, BNIP3L, NDRG1, MACF1, ATP2B1, TM4SF1, SMAD3,
MCL1, PARD3, LMTK2, DSG2, HIVEP2, STC1, MBOAT2, ASAP1, PLEC, RUNX1, SNX9, BMAL2, SEPTIN10, CLMP, MAP3K20, RESF1, KLF5, CTSB, FAM107B, RPS2, ABTB2, SOD2, AGPAT5, CEACAM1, CDCP1,
AGPAT4, AKAP13, OSMR, SEPTIN9, MARCHF3, EGFR, TGM2, PTPN12, SLC5A3, ASAP2, DOCK5, CALM2, MYO5B, APP, SMC3, ZNF83, SMNDC1, DSCAM, TFPI, ERRFI1, GABRE, QTMAN, MED13L, STRIP2, USP47,
TUT7, RAB31, PMM2, KDM7A, MXD1, UBE2H, RAI14, FHL2, AP3S1, ABHD3, AHR, RIOK3, XYLT1, MYO9B, ABL2, GBE1, PITPNC1, HIPK2, SPTBN1, PCSK5, HSP90AB1, RICTOR, DOCK1, EXOC6B, DSC3

Decreased expression (100):
- TMSB10 (thymosin beta 10)
- F3 (coagulation factor III, tissue factor)
- ARPC1B (actin related protein 2/3 complex subunit 1B)
- GPRC5A (G protein-coupled receptor class C group 5 member A)
- PTMA (prothymosin alpha)
- GAPDH (glyceraldehyde-3-phosphate dehydrogenase)
- RABGEF1 (RAB guanine nucleotide exchange factor 1)
- NPSR1 (neuropeptide S receptor 1)
- VCAN (versican)
- FLNB (filamin B)
- VIM (vimentin)
- SLC38A2 (solute carrier family 38 member 2)
- EZR (ezrin)
- TSC22D2 (TSC22 domain family member 2)
- S100A10 (S100 calcium binding protein A10)
- AKAP9 (A-kinase anchoring protein 9)
- MAML2 (mastermind like transcriptional coactivator 2)
- MYOF (myoferlin)
- GOLGA4 (golgin A4)
- ITGA6 (integrin subunit alpha 6)
- TPM4 (tropomyosin 4)
- VCL (vinculin)
- ARF4 (ARF GTPase 4)
- FOSL1 (FOS like 1, AP-1 transcription factor subunit)
- PGK1 (phosphoglycerate kinase 1)
- BIRC6 (baculoviral IAP repeat containing 6)
- SLC35F3 (solute carrier family 35 member F3)
- S100A4 (S100 calcium binding protein A4)
- CEACAM6 (CEA cell adhesion molecule 6)
- YWHAZ (tyrosine 3-monooxygenase/tryptophan 5-monooxygenase activation protein zeta)
- LY6E (lymphocyte antigen 6 family member E)
- HSP90B1 (heat shock protein 90 beta family member 1)
- RRBP1 (ribosome binding protein 1)
- PLAUR (plasminogen activator, urokinase receptor)
- TRRAP (transformation/transcription domain associated protein)
- RPL35A (ribosomal protein L35a)
- GNAS (GNAS complex locus)
- PABPC1 (poly(A) binding protein cytoplasmic 1)
- KRT8 (keratin 8)
- PRELID2 (PRELI domain containing 2)
- ERO1A (endoplasmic reticulum oxidoreductase 1 alpha)
- SKAP2 (src kinase associated phosphoprotein 2)
- CD2AP (CD2 associated protein)
- RPS21 (ribosomal protein S21)
- MUC17 (mucin 17, cell surface associated)
- COG5 (component of oligomeric golgi complex 5)
- PTPRR (protein tyrosine phosphatase receptor type R)
- RTN4 (reticulon 4)
- COL17A1 (collagen type XVII alpha 1 chain)
- ACTN4 (actinin alpha 4)
- ITPRID2 (ITPR interacting domain containing 2)
- ZBTB20 (zinc finger and BTB domain containing 20)
- RALA (RAS like proto-oncogene A)
- B2M (beta-2-microglobulin)
- PERP (p53 apoptosis effector related to PMP22)
- HSPA5 (heat shock protein family A (Hsp70) member 5)
- LAMA4 (laminin subunit alpha 4)
- BAIAP2L1 (BAR/IMD domain containing adaptor protein 2 like 1)
- FNDC3B (fibronectin type III domain containing 3B)
- SLC20A1 (solute carrier family 20 member 1)
- LOC112694756 (uncharaterized LOC112694756)
- PDXDC1 (pyridoxal dependent decarboxylase domain containing 1)
- ADAM9 (ADAM metallopeptidase domain 9)
- NFAT5 (nuclear factor of activated T cells 5)
- KRT19 (keratin 19)
- LDHA (lactate dehydrogenase A)
- HYCC2 (hyccin PI4KA lipid kinase complex subunit 2)
- ANKIB1 (ankyrin repeat and IBR domain containing 1)
- GFPT1 (glutamine--fructose-6-phosphate transaminase 1)
- EIF5B (eukaryotic translation initiation factor 5B)
- ANXA2 (annexin A2)
- EGR1 (early growth response 1)
- IGFBP3 (insulin like growth factor binding protein 3)
- CD55 (CD55 molecule (Cromer blood group))
- TAX1BP1 (Tax1 binding protein 1)
- POTEF (POTE ankyrin domain family member F)
- PKM (pyruvate kinase M1/2)
- RPLP2 (ribosomal protein lateral stalk subunit P2)
- RPL8 (ribosomal protein L8)
- GARS1 (glycyl-tRNA synthetase 1)
- ITGB4 (integrin subunit beta 4)
- TXNIP (thioredoxin interacting protein)
- ANXA11 (annexin A11)
- CEACAM5 (CEA cell adhesion molecule 5)
- EPS8 (EGFR pathway substrate 8, signaling adaptor)
- KRT18 (keratin 18)
- P4HB (prolyl 4-hydroxylase subunit beta)
- IFI6 (interferon alpha inducible protein 6)
- RPL23 (ribosomal protein L23)
- HMGA1 (high mobility group AT-hook 1)
- MYL12B (myosin light chain 12B)
- CALU (calumenin)
- BCL2L1 (BCL2 like 1)
- TAOK3 (TAO kinase 3)
- SP100 (SP100 nuclear body protein)
- MTDH (metadherin)
- FBXO11 (F-box protein 11)
- DDX60L (DExD/H-box 60 like)
- SLC2A1 (solute carrier family 2 member 1)
- RBM25 (RNA binding motif protein 25)

Gene set: AZD-8055_AsPC-1
AZD-8055 perturbation in AsPC-1 cell line (Tahoe Therapeutics)
